Organism: Homo sapiens
Source: Harmonizome dataset Carcinogenome Chemical Perturbation Carcinogenicity Signatures
Set type: small molecule perturbation
Association: gene-small molecule perturbation associations by differential expression of gene following small molecule perturbation
Measurement: gene expression by L1000 assay

Increased expression (20):
- NR3C1 (nuclear receptor subfamily 3 group C member 1)
- MNAT1 (MNAT1 component of CDK activating kinase)
- CXCR4 (C-X-C motif chemokine receptor 4)
- KIF5C (kinesin family member 5C)
- ABCF1 (ATP binding cassette subfamily F member 1)
- TLCD3A (TLC domain containing 3A)
- GSTZ1 (glutathione S-transferase zeta 1)
- MCUR1 (mitochondrial calcium uniporter regulator 1)
- CCDC85B (coiled-coil domain containing 85B)
- PDLIM1 (PDZ and LIM domain 1)
- TIMM17B (translocase of inner mitochondrial membrane 17B)
- CCNA1 (cyclin A1)
- MYBL2 (MYB proto-oncogene like 2)
- NDE1 (nudE neurodevelopment protein 1)
- SRRD (SRR1 domain containing)
- UTP14A (UTP14A small subunit processome component)
- RFXANK (regulatory factor X associated ankyrin containing protein)
- STUB1 (STIP1 homology and U-box containing protein 1)
- UCHL5 (ubiquitin C-terminal hydrolase L5)
- IER3 (immediate early response 3)

Decreased expression (28):
KIF20A, PCNA, LAP3, HMG20B, TUBB6, FOS, PCCB, ANKRD10, RGS2, ADH7, SECTM1, IDH3B, AUH, SYNE2, RPS5, SNRPB, ACAA1, SGK1, PANK2, XPC, VPS28, DYNLT1, DUSP14, TP53BP2, DCPH1,
GALNT12, SH3GL3, PLEKHG6

Gene set: CRCGN015_MCF10A.TP53.M_24H:E14
bisphenol-a 33.32 um perturbation at 24 h in MCF10A.TP53.M (Carcinogenome)
